# LJP006 HA1E 24H-WZ-4-145-0.37

Organism: Homo sapiens
Source: Enrichr library LINCS L1000 Chem Pert
Set type: genes differentially expressed after treatment with a drug or compound
Resource: https://clue.io/

Up-regulated or higher (123):
ABHD4, ABLIM1, ADAM12, ADM, ADO, ANGPTL2, ASS1, ATF3, BAMBI, BEX3, BEX4, BHLHE41, BST2, C1S, CBR3, CDKN1A, CDKN1B, CEBPD, CEMIP, CFB, CHN1, COL11A1, COL1A1, CTSK, CXCL10,
CXCL11, CXCR4, CYP1B1, DCN, DDB2, DDX60, DEFB1, DEPP1, ECH1, EDN1, EFNA1, FABP4, FAP, FAS, FBLN5, FGFR2, FHL1, GABARAPL1, GADD45B, GAS1, GBP1, GBP2, GPNMB, GRB7, GREM1,
H2AC25, HCP5, HDAC9, HERC5, HERC6, HLA-B, HLA-E, HLA-F, HOXA5, IFI27, IFI35, IFI44, IFI44L, IFI6, IFIH1, IFIT1, IFIT3, IFITM1, IFITM2, IRF7, IRS2, ISG15, ITGBL1, LAMP2, LAMP3,
LGALS3BP, LY6E, MAFF, MDK, MFAP5, MMP11, MUC1, MX1, NOX4, NUPR1, OAS1, OAS2, OAS3, PARP12, PDGFRL, PIEZO1, PLSCR1, PSMB8, PSMB9, PXDN, RECK, RRAGD, RSAD2, RTN2, RTP4,
S100A7, SFRP4, SIRPA, SLC1A4, SLC25A4, SLC2A3, STAT1, STAT3, STK38L, SULF1, TAP1, TIAM1, TMEFF1, TMEM140, TMSB15A, TNFSF10, TPP1, TRIM22, TUFT1, UBE2L6, USP18, VCL, XAF1

Down-regulated or lower (48):
- ABCC5 (ATP binding cassette subfamily C member 5)
- AMIGO2 (adhesion molecule with Ig like domain 2)
- APOA2 (apolipoprotein A2)
- ARHGDIB (Rho GDP dissociation inhibitor beta)
- BOP1 (BOP1 ribosomal biogenesis factor)
- CCND1 (cyclin D1)
- CDC20 (cell division cycle 20)
- COL6A3 (collagen type VI alpha 3 chain)
- DCBLD2 (discoidin, CUB and LCCL domain containing 2)
- DDIT4 (DNA damage inducible transcript 4)
- DENND1B (DENN domain containing 1B)
- DKK1 (dickkopf Wnt signaling pathway inhibitor 1)
- EFNB2 (ephrin B2)
- EREG (epiregulin)
- FEZ2 (fasciculation and elongation protein zeta 2)
- FLRT3 (fibronectin leucine rich transmembrane protein 3)
- FOSL1 (FOS like 1, AP-1 transcription factor subunit)
- FOXD1 (forkhead box D1)
- GFUS (GDP-L-fucose synthase)
- GRB14 (growth factor receptor bound protein 14)
- HLA-DRA (major histocompatibility complex, class II, DR alpha)
- HMGA2 (high mobility group AT-hook 2)
- IGF2BP3 (insulin like growth factor 2 mRNA binding protein 3)
- IGFBP1 (insulin like growth factor binding protein 1)
- ITGA6 (integrin subunit alpha 6)
- MAB21L2 (mab-21 like 2)
- MAPK13 (mitogen-activated protein kinase 13)
- MCFD2 (multiple coagulation factor deficiency 2, ER cargo receptor complex subunit)
- ME1 (malic enzyme 1)
- MOK (MOK protein kinase)
- NGRN (neugrin, neurite outgrowth associated)
- NRP1 (neuropilin 1)
- NT5DC2 (5'-nucleotidase domain containing 2)
- NT5E (5'-nucleotidase ecto)
- ODC1 (ornithine decarboxylase 1)
- PHLDA1 (pleckstrin homology like domain family A member 1)
- PPP2R5E (protein phosphatase 2 regulatory subunit B'epsilon)
- RIOX2 (ribosomal oxygenase 2)
- S100A2 (S100 calcium binding protein A2)
- SELENOP (selenoprotein P)
- SIX1 (SIX homeobox 1)
- SLC14A1 (solute carrier family 14 member 1 (Kidd blood group))
- SLIT2 (slit guidance ligand 2)
- SMURF2 (SMAD specific E3 ubiquitin protein ligase 2)
- SOX9 (SRY-box transcription factor 9)
- STEAP3 (STEAP3 metalloreductase)
- TGFBR2 (transforming growth factor beta receptor 2)
- UAP1 (UDP-N-acetylglucosamine pyrophosphorylase 1)
